LJP006 A549 24H-PD-0325901-3.33
Homo sapiens, Enrichr library LINCS L1000 Chem Pert

Set type: genes differentially expressed after treatment with a drug or compound
Resource: https://clue.io/

Up-regulated or higher (108):
ABCG1 AHNAK ANXA4 ATF3 BLNK BST2 CAT CDKN1B COL1A1 COL1A2 COLEC12 CRYAB CYFIP2 DAB2 DAPK1 DCN DEPP1 DGLUCY DNAJB2 DSP DUSP14 EFNA1 FBN1 FDFT1 FLRT3
FOLR1 FOSL2 FOXO1 FXYD3 GABRP GADD45B GDPD5 GLS GSTA1 HLA-B HMOX1 HOXA5 IFI27 IFI6 IL32 IMPA2 KIFAP3 KLF6 KRT14 KRT17 LAMA3 MAF MAOA MIA MINDY1
MMP7 MVP NDRG1 NEBL NFIL3 NID1 NR3C1 NREP NUPR1 OPTN ORAI3 OSR2 P2RX4 PBLD PBXIP1 PDCD4 PDGFD PDZK1IP1 PECAM1 PHYH PLCG2 PSMB8 PYCARD RAB9A RASSF2
RETREG1 RNASE1 SAT1 SATB1 SCARB1 SCD SCYL3 SELENOP SEPTIN6 SERPINA3 SERPINB6 SERPINE1 SH3BGRL SLC6A8 SORBS1 SOX4 SPARC SPATA20 SPINK2 STAT3 STK26 STOM SULT1A1 SULT1A2 SYNGR3
SYNPO TMT1A TNFSF10 TRAK1 TRAM2 TXNIP VCAN YPEL5

Down-regulated or lower (114):
ACTN1 ADI1 ARL4C ASCL1 ATAD2 AURKA BCAT1 BIRC5 C5 CCNA2 CCND1 CCNF CCP110 CDC25A CDC6 CDK1 CDK2 CDKN3 CDT1 CEMIP CENPA CENPE CEP15 CEP55 CHI3L1
COL13A1 CRISP3 CTNNAL1 DBF4 DKK1 DLGAP5 DSCC1 DTL DUSP2 DUSP4 DUSP6 ECT2 EGR2 EPHA2 EREG ETV1 ETV4 ETV5 EXO1 FEN1 GINS1 GINS2 GRWD1 HMGA1 HMGA2
HMGB2 HNRNPD HSPH1 IER3 IGF2BP3 IL1R2 ITGB5 ITM2A KIF14 KIF18B LMNB1 LMO3 LYPD1 MAD2L1 MCM10 MCM3 MCM4 MCM5 MMP9 MSH2 MUC5B MYBL2 NCAPG NEK2 NPY
NT5E PCSK1 PHGDH PHLDA1 PHLDA2 PITPNC1 PKIA PMAIP1 POLE2 PRIM1 PRKCH PTPN12 RFC2 RFC3 RFC4 RFC5 RGS2 RPA3 RRM2 RRS1 SCG2 SLC38A1 SLCO4A1 SPRED2 SPRY1
SPRY2 SPRY4 SQOR ST3GAL5 STEAP1 STX1A SUV39H1 TFAP2B TFPI2 TMEM158 TSPAN5 TSPAN8 UBE2C YKT6
